Cell-essential genes in A-375
Homo sapiens, BioGRID ORCS

Genes with a Scaled Bayesian Factor (BF) greater than 0 were identified as fitness genes (hits) for this cell line in this CRISPR screen. The modified BAGEL analysis computed gene-level BFs by the sgRNAs by averaging them instead of summing them. A 5% FDR threshold was used.

Cells: A-375 (Melanoma Cell Line)
Setup: Timecourse, 14 Days
Phenotype: cell proliferation
Library: Human CRISPR Library v.1.1 (CRISPRn, knockout, Cas9)
Format: Pool, negative selection
Genes scored: 17995
Analysis: BAGEL
Hit criterion: Score.1 (Bayes Factor) > 0.0
Study: Behan FM (2019), PMID 30971826

Hits (1368):
EIF4A1, EIF3B, EIF2B5, EIF1AX, EEF2, EEF1A1, DYNLRB1, DYNC1I2, DTYMK, DTL, DHFR, DHDDS, DENR, DDX54, DDX21, DBR1, DAD1, CSE1L, CPSF3, CPSF2, CKAP5, CHMP2A, CDK7, CDK1, CDC27,
CCT8, CCT6A, CCT3, CCNK, BIRC5, BCL2L2-PABPN1, BANF1, AURKB, ATP6V0D1, ATP6V0C, ATP2A2, ARL2, ANAPC10, ALG1L1P, ACTL6A, ABCE1, TSLIG1, YRDC, YARS1, XRCC6, WEE1, WDR74, WDR43, WDR33, WDR18,
VPS28, VPS25, VCP, UTP15, USP17L5, UMPS, UBL5, UBIAD1, UBE2I, UBE2D3, UBA52, POLR1F, TUBB, TTC27, TRNT1, TRMT112, TRAPPC3, TOP2A, TMED10, TIMM9, THOC2, TERF1, TCP1, ELOC, TBL3,
TBCA, SSU72, SRSF7, SRSF3, SRP54, SRP19, SPC25, SPC24, SOD1, SNRPG, SNRPF, SNRPE, SNRPD3, SNRPD1, SNRPA1, SNRNP200, SMU1, PRELID3B, SF3B5, SF3B3, SF3B6, SF1, SEC61A1, SEC13, SARS1,
SACM1L, RUVBL2, RSL24D1, RRN3, RRM1, RPSA, RPS8, RPS7, RPS6, RPS4X, RPS3, RPS29, RPS28, RPS27A, RPS23, RPS21, RPS20, RPS19, RPS18, RPS16, RPS15A, RPS15, RPS14, RPS12, RPS11,
RPP38, RPLP2, RPLP1, RPLP0, RPL8, RPL7A, RPL7, RPL5, RPL38, RPL37A, RPL36A, RPL36, RPL34, RPL32, RPL31, RPL30, RPL3, RPL27A, RPL26, RPL23A, RPL23, RPL21, RPL19, RPL17, RPL15,
RPL14, RPL13A, RPL13, RPL12, RPL11, RPA3, RPA1, RGPD6, RFC5, RCC1, RBX1, RBBP5, RBBP4, RASA4, RAN, RAD51, RAC1, PUF60, PSMB6, PSMB3, PSMA6, PSMA3, PSMA2, PRPF38A, PRPF19,
PRAMEF6, PPWD1, PPP4C, PPP2CA, PPIA, PPAN, POLR3B, POLR2K, POLR2G, POLR2F, POLR2B, POLR2A, POLD1, PLK4, PLK1, PHB2, PDPK1, PCNA, PAK1IP1, PAFAH1B1, ORC6, NUTF2, NUBP1, NPIPA5, NOP58,
NOP56, NOP16, NIFK, SNU13, NEDD8, NCBP2, NCBP1, NAT10, NAA50, MED6, MDN1, MAT2A, MARS1, MAK16, MAD2L1, LYRM4, LSM5, LSM3, LSM2, LRR1, LONP1, LCE1E, LCE1A, LAS1L, KIF23,
KIF18A, KIF11, ITPA, IPO11, IMP3, IARS1, HSPA9, HMGCS1, H2BC15, H2BC11, H2BC9, H2BC7, H2BC3, GTPBP4, GINS4, GINS2, FAU, FARSB, CIAO2B, FAM86B1, EXOSC2, ERH, ERCC3, EIF5A, EIF4E,
EIF4A3, FNTB, ANAPC1, CIAO3, NARS1, HNRNPL, SNRPD2, HAUS1, MCM7, DMAP1, TBCB, PMF1, PSMC3, SPDL1, VARS1, SUPT5H, SENP6, GUK1, SNW1, HEATR1, EIF2S3, POLR3A, RPL22, PSMG4, BCAS2,
RBM17, PSMD2, ILF3, HNRNPK, ACTR10, HSCB, SART3, COPB1, PSMA7, PSMA5, PRMT1, RTCB, GTF2B, ATP6V1A, CINP, RACK1, BUB3, WDHD1, CRNKL1, CDC23, SMC4, HAUS3, RRS1, LSM7, GSPT1,
TONSL, SRSF2, DHPS, TSR2, SNRNP25, SKP1, PRPF8, DHX9, UTP18, TRMT5, MED20, INTS9, ATP6V1B2, NSF, CENPA, CAD, SRSF1, DKC1, CENPM, ARIH1, WDR75, CDC7, INTS6, TINF2, KIN,
POP5, ACTR2, EIF2B2, COPB2, SOX10, CTDP1, TBC1D3F, KRTAP4-12, TAF1C, RPAP1, FBXO5, PGD, SDAD1, LCMT1, HDAC3, MRPS21, VRK1, RCL1, EIF3F, UPF2, PSMB5, DNM2, OGT, GGPS1, PRELID1,
CARS1, SEC61G, RPL35A, KRTAP5-10, PFDN1, SSRP1, PSMC6, CSNK1A1, TIMM10, ZNF705D, CDC16, CSTF3, GMPS, AARS1, GTF2E1, NMD3, CENPE, UTP6, H2AB1, XRN2, DDOST, PES1, SRBD1, KAT8, GPN1,
GTF3C5, INTS7, UTP20, VDAC1, SS18L2, BYSL, TICRR, EIF3D, LDHA, GTF2E2, UXT, RANGAP1, SKIC8, METTL16, ELP1, NSL1, AP2M1, TRAPPC1, PPA1, EIF3I, IMP4, MCM5, TOP3A, CDC5L, ARMC7,
GYPE, PPIL4, CHEK1, PSMD11, PGGT1B, CLP1, CDK9, PWP2, RBMX, CDC45, RPL10A, POLR2E, SF3A3, GINS1, GNL3, OSGEP, TUBGCP4, POLR2H, CHAF1B, UBE2M, CDT1, KRTAP9-4, DDX47, RAD17, LARS1,
CHMP4B, COPS5, MFAP1, GET4, LUC7L3, YBX1, LTO1, DHX15, ISCU, NXT1, ERVW-1, UTP4, SF3B1, MCM2, AQR, EIF3A, NAA15, MPHOSPH10, KRTAP4-11, NUCLEOLIN, PRIM1, GTF2A2, YJU2, PRPF31, PRC1,
PFDN5, DDX56, ENY2, IGBP1, U2AF1, NUP50, RIOK1, RSL1D1, PDCD11, GLRX5, CAPZB, DARS1, ELAC2, CCNH, PPIL1, SUPT6H, SLU7, CSNK2B, UFD1, TSR1, NOM1, UBTF, CDK11A, PKMYT1, ABCB7,
CDC42, EFTUD2, RTF2, CENPK, INTS11, RPS2, RPL18A, DBF4, GPN2, GABPA, SDHC, ESPL1, NIP7, ZPR1, TOMM22, RPL18, DIMT1, MCM3AP, PRPF40A, PFDN6, NPM1, LAMTOR3, TARDBP, CDC20, COG3,
EIF3G, SBDS, ALG2, DDX6, MDM4, NRBP1, H3-4, XAB2, MED31, STX18, RPS5, CENPW, ELOB, BNIP1, AFG2B, RPL6, PCBP2, NAPA, NHP2, STX5, GRWD1, CENPC, NCAPG, RHEB, SCFD1,
RHOQ, TSG101, BUD23, PRPF38B, RAD51C, GET1, NDOR1, SUPT16H, ILF2, LSG1, TRA2B, RPS13, HSPA8, ZBTB35, RRP12, PSMD6, DHX37, WDR77, NUP133, SNRNP27, PTPA, POLR2C, DEXI, TUBA1C, NUS1,
GMPPB, POLR1C, EFL1, EXOSC9, GOSR2, RPA2, EIF6, TPX2, POP1, ISCA1, PPP2R2A, SUZ12, CTCF, KARS1, BUB1, NOL9, NVL, PSMD12, XPOT, CIAO1, NSA2, PCID2, SPCS3, GARS1, H2BC21,
LSM4, DDB1, NELFCD, MYC, SMG6, SMARCA5, TUBG1, TRAPPC8, SAP30BP, RINT1, HNRNPH1, PSMB2, PCBP1, LTV1, KRR1, GET3, POLR1H, PPIL2, RFC2, ATP6V1C1, TTC4, BMS1, CCND1, RTEL1, PSMA1,
TOPBP1, GGTLC2, SRSF11, HNRNPU, ZCCHC9, H2BC4, SAE1, NRF1, RAD1, CMPK1, NUF2, BRF2, DCTN6, RPL35, EXOSC7, RPF2, DDX18, HAUS5, RFC4, RRP9, TNPO3, COPS8, PSMG3, SRP68, UBA1,
ATP6V1E1, DDX20, HJURP, TRIAP1, AFG3L2, SDHD, PPP1R11, SUPT4H1, ACSL3, SNAPC1, NUP155, CDIN1, USP39, CFAP298, KANSL2, COPS6, PRAMEF5, HAUS4, TLK2, ATXN10, EIF2B3, FIP1L1, IFNA21, PMF1-BGLAP, RPP30,
DDX1, TAF6, TPRKB, HEATR3, GABPB1, GTF3C2, TARS1, RIOK2, PDRG1, CDC123, UQCRC1, TUBA1B, RMP64, PFDN2, RABGGTB, WDR12, ALG14, CHCHD4, DUT, WDR7, IFITM3, MRPS10, MTBP, UBE2C, AAMP,
RRP1, PGAM1, HSP90B1, NUP98, UTP25, AFG2A, MATR3, TTC1, TOP1, CDC37, THOC5, PSMB7, NGDN, CCNA2, RRP7A, GRPEL1, EIF2B4, FNBP4, BRF1, ALG1, SEH1L, EIF3CL, RFC3, MTOR, GTF3C1,
USP5, DPH3, PRPF4, ORC5, POLR3F, MTHFD1, ARF4, ELP3, POLR1B, MMS19, RPL7L1, UQCRH, ELP5, MTREX, NDE1, COPZ1, MRPL34, GTF3C4, SAMM50, SMC1A, RBM19, POLR1A, ECT2, PAM16, METAP2,
NEDD4L, EIF3J, IDH3A, NAPG, WDR70, COPA, GTF2H1, AP2S1, CCT4, HCFC1, TPI1, FERMT2, THG1L, RPS24, RBM25, XRCC3, NOL6, H2AC14, PRMT5, TAF1B, NOL7, XRCC5, EXOSC4, DDX59, TTI1,
H3C13, EIF3E, POLR2L, TFIP11, BOP1, EPRS1, NUP43, CRCP, DDX5, USP36, ZWINT, DDX52, TBCD, XRCC2, RPF1, ELP4, RPS9, SRPRA, NRDE2, NUP160, CNOT3, FNTA, EIF5, ACTR1A, BRIX1,
CLNS1A, TUT1, PHAX, PKM, URB2, ABT1, WARS1, TXNL4A, TXN, SNRNP35, PSMD14, POLR2I, NUDT21, FARSA, EIF1AD, DDX10, CCT7, SPOUT1, ATP1A1, SLC25A38, DPY30, NDUFB10, PDCD7, DNMT1, PSMB4,
EEF1G, GTF2H2C, MICOS10, RBM14, INTS12, SYMPK, TFRC, PPP2R1A, COPS2, TFDP1, ARPC4, RPS10, RPL4, S100G, WWTR1, TIMM13, U2AF2, DDX51, DDX49, GNL3L, RHOA, SCD, RNF20, DOHH, RBMXL1,
FSAF1, UQCR10, SUPV3L1, PDCD5, DCTN2, PPP1R7, PISD, CDC73, CHORDC1, NUBP2, WDR3, NOL12, CWC22, POLR3K, SLC35B1, POLR1E, DNAJC11, ALDOA, MFN2, NOL10, CPSF1, MRPL41, AHCTF1, RTRAF, CENPN,
POLD2, RRAGA, ZNF141, RAMAC, HNRNPC, RRAGC, IPPK, UBB, THOC3, ATP6V1H, EIF1, ARCN1, 729574, FCF1, NDUFC2-KCTD14, DYNC1H1, SDE2, HMGCR, PRPF3, CTNNBL1, CTU1, GOLGA6A, U2SURP, ALG11, UQCRC2,
MCM4, ERCC2, TAF10, VMA22, UBE2S, PNPT1, HIKESHI, KNTC1, DNAJA3, HAUS2, COG1, NEDD1, ELOF1, POMP, WDR36, KPNB1, DHX36, NAA38, DGCR8, ATL2, SEM1, NDUFB9, TEX10, COX17, H2AC17,
SF3B2, QRSL1, KIF14, DLST, WDR82, DHX33, DSTN, GEMIN5, NOC2L, MVD, NOP10, TRAPPC2, SPRTN, POLR2D, MED28, RBBP7, UBA2, USP10, SRCAP, PSMD13, AKIRIN2, LCE1F, RPP14, SF3A2, HARS1,
DCTN3, EAPP, NOL8, PYROXD1, FEN1, CTPS1, MRGBP, ZCRB1, CHMP7, URI1, UTP11, PHB1, URM1, RUVBL1, RPP21, PWP1, RNMT, SNAPC3, NOP14, EEF1B2, DDX41, YAE1, ATP5PB, ANKLE2, AKR1B15,
AIRIM, NCAPH, URB1, DSCR4, NDC80, CLSPN, INTS4, EMC3, RRM2, ETF1, TELO2, SNAPC2, CEBPZ, ATP5F1A, EWSR1, RACGAP1, CENPI, NAA20, GEMIN6, TOMM40, OSTC, SF3B4, GNB1L, SNRNP40, VCY,
DHX16, SDHB, POLR2M, RPL27, RNGTT, CCNB1, KCMF1, ZRSR2, SRSF10, CDC26, POLE, NDUFB3, PTGES3, POLD3, MRPS18C, GPS1, THAP1, NOPCHAP1, MAX, GTF2H2, DCLRE1B, CFAP20, TUBGCP6, UNC50, PSMD4,
CTU2, PLRG1, TIMELESS, SASS6, RPL28, LIAS, DHFR2, KRTAP9-6, FDXR, GEMIN7, CXXC1, TUBGCP3, DAP3, PRAMEF11, ENO1, TMEM183A, TP53RK, MRPL58, ING3, ANAPC4, KATNB1, MMS22L, VIRMA, POP7, COPS4,
NPAT, CRKL, MVK, FBXW11, PTK2, DSN1, ABCF1, SRFBP1, RAE1, ZNG1C, MOCS3, HMGA1, COX4I1, ATP5MG, VEZT, ORC4, HYPK, POLA2, CDK12, PSMD1, DNAJC9, CDC6, CCT2, LAMTOR2, SKA1,
OIP5, LLPH, THOC1, MRPL36, INTS2, KRTAP9-2, GFER, SMARCB1, CKS2, ORC3, SLC39A10, UPF1, ZFAND5, DIS3, SRF, ARFRP1, PREB, SETD1A, TRAPPC11, EXOSC6, TIMM44, CACTIN, HAUS7, PDSS1, POP4,
HAUS6, RPAP2, ITPK1, WDR25, MRPL27, VBP1, TTI2, BCCIP, OGDH, SF3A1, INTS8, TAF12, MRPL10, BUD31, INCENP, RNPS1, LIMS4, ATP6V1F, ILK, UBE2L3, CHCHD3, HINFP, SMS, EIF4B, ATP6V1G1,
CHAF1A, PINX1, SEC63, RPIA, NOC4L, KAT7, TRAPPC5, TAF1A, SMNDC1, PSMD3, NDUFAB1, TPR, GNL2, RBMX2, RPL36AL, CHERP, LIN52, PRDX3, EIF5B, NUP205, THOC7, PPP1R2, SLC7A6OS, SEC62, RRP15,
RBBP6, TOMM20, DCTN5, XCL1, ASH2L, CNOT9, ASCC3, TRMT6, NDUFA2, RPRD1B, MRPL50, RBM10, HUWE1, MRPL17, SPANXA2, SSB, SYNCRIP, DUXA, FXN, BCAR3, EMC7, GTF3C3, TRIM49D1, MRPS35, MRPS6,
BOLA3, NKAP, CHMP6, GFM1, BCS1L, PSMB1, ELP2, TMA16, OLA1, NPLOC4, MED30, SMC5, SLC25A5, PSG2, PRR13, HNRNPA1, UBAP1, MYBBP1A, UQCRFS1, BAK1, RNPC3, METTL15, ACTG1, GMNN, USPL1,
STT3A, DNAJC8, ISG20L2, CCAR1, MEPCE, MRPL45, AHCY, CMTR1, AATF, H2BC5, KRTAP5-6, KRTAP5-11, H2BC13, H2AC16, ATP6V1D, RBBP8, KRTAP4-2, BARD1, SNRPB, THAP5, RABGGTA, HTATSF1, TDG, ZNF407, METTL14,
MCM3, ZNHIT6, DHX8, NAA30, TANGO6, TAF8, UQCRQ, PTP4A1, MNAT1, USP37, SETD5, EXOSC3, WDR55, SPCS2, IGF1R, RNF113A, CDCA8, LSM11, SRRT, MTIF2, TCEAL7, C19orf53, IPO7, PUM3, NCAPH2,
CEP55, TTK, MRPL23, ZNF574, SCGB1C1, TCOF1, EXOSC8, ZMAT5, CYCS, YKT6, LAMTOR4, NFYC, ACTR3, MAD2L2, TDP2, NFU1, NOP9, PFN1, ELF2, ARL8B, MZT1, BORA, GLT8D1, SLC39A7, PCYT1A,
JMJD6, GEMIN8, DDX23, IFNA1, RPL37, PPP1R8, BUB1B, SNAP23, MED27, ITGAV, MED22, TAF1, FAR2, CCT5, RPE, SGO1, GTF2A1, LAGE3, ARPC2, NUDC, WDR24, ZNF285, MED17, MRPL38, FDX2,
DDX24, SLC9B1, TMA7, PPAN-P2RY11, POTEM, TUBGCP2, NASP, SLC30A9, RNF8, PIGY, TOR1AIP2, ADSS2, ZNHIT2, SMC3, ADAR, RANBP1, SRP9, RBM39, PMPCA, GAGE12H, BRD2, TCERG1, KDM8, POLR3E, NUP88,
ARGLU1, DDX46, VEZF1, MASTL, RPN1, PIGC, EED, CHD1, ATP6AP1, SSX3, H2AC15, SNRNP70, MDM2, GEMIN4, NRBF2, RBSN, SNRPC, MRPL37, ADAT3, CAB39, NELFE, MESD, DMAC2, YY1, TXNL4B,
SRC, VPS16, ECD, NUP153, TMX2, ANKRD36, IL18, SNF8, BRAF, TAGLN2, TLCD1, VOPP1, ARPP19, MED11, ORC1, TEFM, MRPS11, KANSL3, TMEM258, NDUFA11, STRAP, NDUFAF1, RABL2A, MT1H, GAPDH,
GSK3B, METAP1, WBP11, RLIM, UQCRB, PABPN1, POLR3C, EIF2S1, RPAP3, ARPC3, COXFA4, MCRS1, GOLT1B, EIF4G1, SMC2, ATP6AP2, PRB4, TUFM
